Nevirapine_NCI-H661
Homo sapiens, Harmonizome dataset Tahoe Therapeutics Tahoe 100M Perturbation Atlas

Nevirapine perturbation in NCI-H661 cell line (Tahoe Therapeutics)

Set type: drug perturbation
Association: gene-drug perturbation associations by differential expression of gene following drug perturbation
Measurement: gene expression by RNA-seq

Increased expression (100):
ERBB4 UACA CDH10 CADM2 CDH6 RAD51B ZFP36L1 PRKD1 NTM ARHGAP15 PARD3B HCN1 SKIL NBEAL1 GNPDA1 PPDPF PALM2AKAP2 CRISPLD1 ZNF638 P4HA1 ZFPM2 MEIS2 MPG SLC5A3 LYST
COL4A5 COL8A1 ABR NUMB TMTC2 TENM2 NRXN1 GARRE1 NSUN6 KLHDC10 EZR NCOR2 INSR MAML2 EXOC1 ZCCHC7 KIF13A ELP4 C2CD5 NFIA SHROOM3 PRKCSH ZHX3 CCDC200 DDIT3
KLF7 DYNC1I2 ATP2B4 MRPS6 PAX6 ADGRV1 HERC4 RNF149 SLC6A4 ATP6V0C CITED2 SORBS2 FST H2AC6 TOX OSBPL10 SREBF2 IGFBP3 MYO9A ATP9B SAMD4A TIAM1 DUSP6 MXI1 ZFP30
DOK6 RIGI LRCH3 IBTK IRF2BP2 SP4 TGM2 TOM1L2 LIMCH1 MAST2 PSEN1 CEP290 AGAP1 ESYT2 PSD3 ZBTB37 PDE8A MBTPS1 VCL LCLAT1 LPIN2 USP28 ZRANB3 BICRAL CDH13

Decreased expression (100):
- VIM (vimentin)
- HSP90AB1 (heat shock protein 90 alpha family class B member 1)
- PTMA (prothymosin alpha)
- TMSB10 (thymosin beta 10)
- HSPA5 (heat shock protein family A (Hsp70) member 5)
- HSP90AA1 (heat shock protein 90 alpha family class A member 1)
- NPM1 (nucleophosmin 1)
- PABPC1 (poly(A) binding protein cytoplasmic 1)
- THBS1 (thrombospondin 1)
- HNRNPA2B1 (heterogeneous nuclear ribonucleoprotein A2/B1)
- TOP2A (DNA topoisomerase II alpha)
- HNRNPU (heterogeneous nuclear ribonucleoprotein U)
- UBC (ubiquitin C)
- ITGAV (integrin subunit alpha V)
- HSPD1 (heat shock protein family D (Hsp60) member 1)
- ZFAND3 (zinc finger AN1-type containing 3)
- ACTG1 (actin gamma 1)
- NAP1L1 (nucleosome assembly protein 1 like 1)
- POTEF (POTE ankyrin domain family member F)
- RPS27A (ribosomal protein S27a)
- APP (amyloid beta precursor protein)
- COL3A1 (collagen type III alpha 1 chain)
- TMSB4X (thymosin beta 4 X-linked)
- BAZ1A (bromodomain adjacent to zinc finger domain 1A)
- SET (SET nuclear proto-oncogene)
- EMP1 (epithelial membrane protein 1)
- ZNF292 (zinc finger protein 292)
- ARL6IP1 (ARL6 interacting reticulophagy regulator 1)
- DNAJC5 (DnaJ heat shock protein family (Hsp40) member C5)
- RPS16 (ribosomal protein S16)
- PRKDC (protein kinase, DNA-activated, catalytic subunit)
- PEG10 (paternally expressed 10)
- EEF2 (eukaryotic translation elongation factor 2)
- RPL5 (ribosomal protein L5)
- CALR (calreticulin)
- NUCKS1 (nuclear casein kinase and cyclin dependent kinase substrate 1)
- AHNAK (AHNAK nucleoprotein)
- PRRC2C (proline rich coiled-coil 2C)
- PCBP2 (poly(rC) binding protein 2)
- CSDE1 (cold shock domain containing E1)
- MYL6 (myosin light chain 6)
- GPC3 (glypican 3)
- VAPA (VAMP associated protein A)
- TPX2 (TPX2 microtubule nucleation factor)
- ADAM9 (ADAM metallopeptidase domain 9)
- SUPT5H (SPT5 homolog, DSIF elongation factor subunit)
- RBM39 (RNA binding motif protein 39)
- TSC22D2 (TSC22 domain family member 2)
- CALU (calumenin)
- KDM3A (lysine demethylase 3A)
- RTN4 (reticulon 4)
- HMGB2 (high mobility group box 2)
- SERBP1 (SERPINE1 mRNA binding protein 1)
- YES1 (YES proto-oncogene 1, Src family tyrosine kinase)
- SFPQ (splicing factor proline and glutamine rich)
- S100A10 (S100 calcium binding protein A10)
- ADGRL2 (adhesion G protein-coupled receptor L2)
- GAPDH (glyceraldehyde-3-phosphate dehydrogenase)
- YWHAE (tyrosine 3-monooxygenase/tryptophan 5-monooxygenase activation protein epsilon)
- ITGB1 (integrin subunit beta 1)
- SRP54 (signal recognition particle 54)
- COL11A1 (collagen type XI alpha 1 chain)
- RAB7A (RAB7A, member RAS oncogene family)
- PTGES3 (prostaglandin E synthase 3)
- PDIA4 (protein disulfide isomerase family A member 4)
- ENO1 (enolase 1)
- SPAG9 (sperm associated antigen 9)
- PRPF40A (pre-mRNA processing factor 40A)
- HNRNPA1 (heterogeneous nuclear ribonucleoprotein A1)
- YWHAZ (tyrosine 3-monooxygenase/tryptophan 5-monooxygenase activation protein zeta)
- HDAC9 (histone deacetylase 9)
- ATP5F1B (ATP synthase F1 subunit beta)
- HNRNPC (heterogeneous nuclear ribonucleoprotein C)
- RPS8 (ribosomal protein S8)
- DDX3X (DEAD-box helicase 3 X-linked)
- SF3B2 (splicing factor 3b subunit 2)
- SMYD3 (SET and MYND domain containing 3)
- SLC38A2 (solute carrier family 38 member 2)
- MKI67 (marker of proliferation Ki-67)
- WDR43 (WD repeat domain 43)
- EIF4G2 (eukaryotic translation initiation factor 4 gamma 2)
- SRP72 (signal recognition particle 72)
- YWHAB (tyrosine 3-monooxygenase/tryptophan 5-monooxygenase activation protein beta)
- ANXA2 (annexin A2)
- EIF4A1 (eukaryotic translation initiation factor 4A1)
- CANX (calnexin)
- MRPS30 (mitochondrial ribosomal protein S30)
- TXNRD1 (thioredoxin reductase 1)
- FXR1 (FMR1 autosomal homolog 1)
- RPL23 (ribosomal protein L23)
- RAD21 (RAD21 cohesin complex component)
- HNRNPDL (heterogeneous nuclear ribonucleoprotein D like)
- CDK6 (cyclin dependent kinase 6)
- CCT5 (chaperonin containing TCP1 subunit 5)
- NCKAP1 (NCK associated protein 1)
- SEPTIN7 (septin 7)
- YBX1 (Y-box binding protein 1)
- NFKBIA (NFKB inhibitor alpha)
- IQGAP1 (IQ motif containing GTPase activating protein 1)
- PSMD11 (proteasome 26S subunit, non-ATPase 11)
